Organism: Homo sapiens
Source: Harmonizome dataset NIBR DRUG-seq U2OS MoA Box Gene Expression Profiles
Set type: drug perturbation
Association: gene-drug perturbation associations by differential expression of gene following drug perturbation
Measurement: gene expression by RNA-seq

Increased expression (264):
EIF4EBP1, UPP1, LARP6, SLC3A2, TRIB3, PYCR1, RPLP1, RPLP2, SLC1A5, RPS19, MRPL13, DDIT4, ATF4, FTL, RPS5, FAU, RACK1, RPL37, RPS10, PHGDH, RPL8, ECI1, UBA52, RPLP0, MZT2B,
SERF2, RPS18, TMEM258, RPS2, RPL18A, BLVRB, RPS27, ATP6V0B, PHPT1, HAX1, C12orf57, PCBD1, PFN1, KLHDC7B, CSNK2B, TAGLN, YIF1A, CHAC1, RPL29, NELFE, GPX4, MRPL41, RPSA, NAXE, RPL19,
DDTL, SSR4, TIMP1, PCK2, NPM3, RPL15, LRRC75A, RPS15, UBC, TSPO, RPS3, EIF1, GPAA1, RBCK1, COX6B1, DDIT3, COX5B, IMPDH2, GSTP1, CEBPB, SLC25A39, RPL28, NENF, HDAC5, OAZ1,
RPL35A, NDUFB9, CDC42EP1, LONP1, IFRD2, FAAP20, CCDC85B, RPL18, POLD2, CCND2, NUPR1, MZT2A, MCM4, CST3, POLR2I, PPP1R14B, ERGIC3, ELOB, RPL35, POLR2G, DDX49, ATP5MC2, ASS1, LSM7, MDK,
ITM2C, C19orf33, MAF1, C1orf122, TIMM17B, NDUFA11, GUK1, RPL3, SDC4, TSTD1, FTH1, RPL36, RPL12, UROD, DNPEP, BLOC1S1, OXLD1, RPL4, ALG3, RPP21, NDUFB11, RPL37A, RHOG, SHMT2, ARL2,
NAA10, HGS, NME1, RPS9, SQSTM1, BCL7C, CHLSN, FBL, ITGB5, EXOSC5, RPS17, AUP1, NDUFV1, GPX1, RPL41, MTHFD2, SELENOW, S100A9, UBXN1, MAD2L2, NDUFA13, LIMK2, SLC48A1, SMDT1, RPL22L1,
PAXX, GAPDH, EMC4, GSTO1, EEF1AKMT4, GIT1, EIF3I, ETHE1, PIGT, HINT2, WDR45, SRMS, NHP2, PHB2, RPS11, VPS28, EIF6, COX8A, TRIM56, SYNGR2, LY6E, TBCB, ALKBH7, RNF181, HMGA1,
IRAK1, OSCAR, PRDX5, LSM4, CISD3, RPL38, EMD, NDUFS7, NOP53, APOBEC3B, RHOC, ARC, MT2A, MLST8, GADD45GIP1, COX4I1, UQCR11, RNASEK, MYL12B, PFDN5, C11orf68, TMEM205, C8orf82, SESN2, SCAND1,
CC2D2A, COX7C, PTGES3L-AARSD1, EGFL7, PSMB6, TLE5, PGLS, METTL26, ETV4, SUN3, MICOS13, RALY, C1QL1, PPP1R15A, CHPF, PTPN18, YDJC, EIF3D, CHMP2A, CLPP, CSTA, NBEAL1, RPL9, TMSB10, COMTD1,
CCDC167, MCRIP1, SLC7A5, NDUFAF3, PXMP2, BCAT1, VEGFB, DNPH1, TSEN15, B4GALT2, TMEM54, TMEM147, FXYD5, GPT2, RPL31, PTGES2, TXNRD2, MFGE8, CIAO2B, UXT, GATD1, CNPY3, NDUFS8, GDAP1L1, SNAPC2,
FAHD2B, APRT, RPL7A, SHC1, ERCC1, OLAH, LINC02762, DXO, RPS16, COX6A1, SNRPD2, XBP1, AKR1A1, PSMG4

Decreased expression (111):
- TGFBI (transforming growth factor beta induced)
- SCD (stearoyl-CoA desaturase)
- MSMO1 (methylsterol monooxygenase 1)
- EDN2 (endothelin 2)
- FDFT1 (farnesyl-diphosphate farnesyltransferase 1)
- CPA4 (carboxypeptidase A4)
- TPM1 (tropomyosin 1)
- KRT75 (keratin 75)
- MAGED1 (MAGE family member D1)
- ARL4C (ARF like GTPase 4C)
- PFDN1 (prefoldin subunit 1)
- VCP (valosin containing protein)
- GLS2 (glutaminase 2)
- TPI1 (triosephosphate isomerase 1)
- HNRNPA2B1 (heterogeneous nuclear ribonucleoprotein A2/B1)
- NDN (necdin, MAGE family member)
- PDXK (pyridoxal kinase)
- GPR39 (G protein-coupled receptor 39)
- REXO2 (RNA exonuclease 2)
- COL1A1 (collagen type I alpha 1 chain)
- CAMK2N1 (calcium/calmodulin dependent protein kinase II inhibitor 1)
- CENPF (centromere protein F)
- CALB2 (calbindin 2)
- ANXA2 (annexin A2)
- LMBR1 (limb development membrane protein 1)
- S100A10 (S100 calcium binding protein A10)
- MAB21L4 (mab-21 like 4)
- FADS2 (fatty acid desaturase 2)
- CALR (calreticulin)
- PMEPA1 (prostate transmembrane protein, androgen induced 1)
- PRAME (PRAME nuclear receptor transcriptional regulator)
- BMP4 (bone morphogenetic protein 4)
- TUBB6 (tubulin beta 6 class V)
- GSN (gelsolin)
- MUSK (muscle associated receptor tyrosine kinase)
- RAN (RAN, member RAS oncogene family)
- HSP90AB1 (heat shock protein 90 alpha family class B member 1)
- ERG28 (ergosterol biosynthesis 28 homolog)
- XRCC6 (X-ray repair cross complementing 6)
- MCM3 (minichromosome maintenance complex component 3)
- FTSJ1 (FtsJ RNA 2'-O-methyltransferase 1)
- PGK1 (phosphoglycerate kinase 1)
- KIF3C (kinesin family member 3C)
- DNMT1 (DNA methyltransferase 1)
- CDA (cytidine deaminase)
- PKM (pyruvate kinase M1/2)
- LDHD (lactate dehydrogenase D)
- DHRS2 (dehydrogenase/reductase 2)
- RRP36 (ribosomal RNA processing 36)
- CXCL14 (C-X-C motif chemokine ligand 14)
- LAYN (layilin)
- DDB2 (damage specific DNA binding protein 2)
- HSP90AA1 (heat shock protein 90 alpha family class A member 1)
- DHCR24 (24-dehydrocholesterol reductase)
- DPP3 (dipeptidyl peptidase 3)
- DNAJC5 (DnaJ heat shock protein family (Hsp40) member C5)
- PDIA6 (protein disulfide isomerase family A member 6)
- JPT1 (Jupiter microtubule associated homolog 1)
- XPO1 (exportin 1)
- KPNB1 (karyopherin subunit beta 1)
- WNT11 (Wnt family member 11)
- BIRC5 (baculoviral IAP repeat containing 5)
- QPRT (quinolinate phosphoribosyltransferase)
- TGM2 (transglutaminase 2)
- SUMO2 (small ubiquitin like modifier 2)
- GADD45B (growth arrest and DNA damage inducible beta)
- ITGAE (integrin subunit alpha E)
- TAF11 (TATA-box binding protein associated factor 11)
- DNAJC21 (DnaJ heat shock protein family (Hsp40) member C21)
- CANX (calnexin)
- NOL12 (nucleolar protein 12)
- PHLDA1 (pleckstrin homology like domain family A member 1)
- ANAPC7 (anaphase promoting complex subunit 7)
- SAFB (scaffold attachment factor B)
- PFKM (phosphofructokinase, muscle)
- MRGBP (MRG domain binding protein)
- KTN1 (kinectin 1)
- PPP1CC (protein phosphatase 1 catalytic subunit gamma)
- PRDX1 (peroxiredoxin 1)
- SAP130 (Sin3A associated protein 130)
- FASN (fatty acid synthase)
- ZRANB2 (zinc finger RANBP2-type containing 2)
- MYH9 (myosin heavy chain 9)
- SF3A1 (splicing factor 3a subunit 1)
- RPL36AL (ribosomal protein L36a like)
- REPS1 (RALBP1 associated Eps domain containing 1)
- PCBP1 (poly(rC) binding protein 1)
- TAF4 (TATA-box binding protein associated factor 4)
- PTCD3 (pentatricopeptide repeat domain 3)
- EEF1A2 (eukaryotic translation elongation factor 1 alpha 2)
- DNAJA1 (DnaJ heat shock protein family (Hsp40) member A1)
- EIF5B (eukaryotic translation initiation factor 5B)
- ARL6IP1 (ARL6 interacting reticulophagy regulator 1)
- PSMD2 (proteasome 26S subunit ubiquitin receptor, non-ATPase 2)
- ANXA6 (annexin A6)
- GPN1 (GPN-loop GTPase 1)
- EXOC5 (exocyst complex component 5)
- ZNF827 (zinc finger protein 827)
- ADD1 (adducin 1)
- FSCN1 (fascin actin-bundling protein 1)
- RNPS1 (RNA binding protein with serine rich domain 1)
- KRT14 (keratin 14)
- LUC7L (LUC7 like)
- PLEKHG3 (pleckstrin homology and RhoGEF domain containing G3)
- DHCR7 (7-dehydrocholesterol reductase)
- TAF13 (TATA-box binding protein associated factor 13)
- SEC61B (SEC61 translocon subunit beta)
- RDH11 (retinol dehydrogenase 11)
- HNRNPAB (heterogeneous nuclear ribonucleoprotein A/B)
- CTR9 (CTR9 component of Paf1/RNA polymerase II complex)
- LDHA (lactate dehydrogenase A)

Gene set: S0-EE-Y7IR_1uM
Dose=1uM, 4-(((6S,9AS)-2-allyl-1-(benzylcarbamoyl)-8-((2-methyl-2H-indazol-7-yl)methyl)-4,7-dioxooctahydro-2H-pyrazino[2,1-c][1,2,4]triazin-6-yl)methyl)phenyl dihydrogen phosphate, Wnt signaling inhibitor, Inhibitor of beta-catenin/TCF transcription targeting CTNNB1 (Novartis, 71509159)
Link: https://pubchem.ncbi.nlm.nih.gov/compound/71509159
